Gene list: Genes Down-Regulated In HD Grade 0 Markers In Human Caudate Nucleus (HG-U133A) GSE3790
Species: Mus musculus
Database: Enrichr library HDSigDB Mouse 2021
Study: GSE3790
Set type: gene signatures collected for Huntington's disease research
Resource: https://www.hdinhd.org/

Genes (418):
Aak1, Actl6b, Actn2, Actr10, Actr3b, Acyp2, Adgrb3, Adora2a, Agap2, Akap11, Akap12, Ampd2, Ano3, Arf3, Arg2, Arhgap32, Arhgef9, Arl3, Armcx2, Arpc2, Arpp19, Arpp21, Astn1, Atp1a1, Atp1a3,
Atp2a2, Atp2b1, Atp2b2, Atp6ap2, Atp6v1a, Atp6v1d, Atp6v1g2, Atp6v1h, Atxn10, Auh, B3galnt1, B4gat1, Baiap2, Basp1, Bcl11a, Bcl11b, Bex1, Bex3, Bex6, Blcap, Brinp1, Bsn, Btbd8, Cacna2d3, Cacng3,
Cacybp, Calb1, Calm1, Calm2, Calm3, Caly, Camk2b, Camkk2, Camkv, Camta1, Cap2, Casd1, Cct2, Cd200, Cdc123, Cdc40, Cdk5, Cdk5r1, Cdo1, Cdr2, Chmp3, Chn1, Chst15, Cisd1, Cnr1,
Coch, Cops4, Cops8, Coxfa4, Cpe, Crym, Cycs, Cyfip2, Cyria, Dapk1, Dcaf6, Dck, Dclk1, Dcph1, Ddhd2, Ddn, Dgkb, Diaph2, Diras2, Dkk3, Dld, Dmtn, Dmxl2, Dnaja2, Dnajc12,
Drd2, Dstn, Dusp14, Dusp6, Dync1i1, Efnb3, Egr3, Eid1, Eif1b, Eloc, Eml1, Enc1, Ephb6, Evl, F12, Fam149a, Fam162a, Fam20b, Fam216a, Fam3c, Fbln5, Fbxo3, Fbxo34, Fgf13, Fgf14,
Fkbp11, Fkbp1a, Fkbp1b, Fkbp3, Foxg1, Foxp1, Fry, G3bp2, Gabarapl1, Gabbr1, Gabra2, Gabra5, Gabrb3, Gad1, Gad2, Ghitm, Glrb, Gls, Gnal, Gnao1, Gng7, Gpm6a, Gpr137b, Gpr6, Gpr88,
Gprasp1, Gria1, Gria3, Grm5, Guca1a, Gucy1a1, Gucy1b1, H2az1, Hint1, Hlf, Homer1, Hpca, Hpcal4, Hspa13, Hsph1, Htr2c, Idh3a, Ids, Ina, Inpp4a, Inpp5a, Inpp5f, Ipcef1, Isca1, Iscu,
Itfg1, Itpr1, Kcnab1, Kcnab2, Kcnh2, Kcnip2, Kcnj4, Kif3c, Kifap3, Kl, L1cam, Lamp5, Ldb2, Lgals8, Lmo3, Lmo7, Lpcat4, Lpl, Lrpprc, Lrrn3, Ly6h, Lzts1, Map2k1, Mapk1, Mbnl2,
Mdh1, Me3, Meis2, Mettl9, Mia3, Mkrn1, Mllt11, Mmd, Mn1, Moap1, Mocs2, Mppe1, Mrtfb, Mthfd1, Mxra7, Myh10, Myt1l, Nap1l2, Nap1l3, Nbea, Ndn, Ndrg4, Ndufa5, Ndufa8, Ndufb2,
Ndufb4, Ndufb5, Necap1, Nedd4l, Nefl, Neto2, Nme1, Nmnat2, Nomo1, Npas2, Nptn, Nptx1, Npy1r, Nrgn, Nsa2, Nsf, Nsg1, Nsg2, Ntrk3, Nudt10, Oaz1, Opa1, Osbpl8, Oxct1, Paip1,
Pam, Pcdh11x, Pcdh8, Pclo, Pcmt1, Pcp4, Pcsk1n, Pcsk2, Pde10a, Pde2a, Pdhb, Peg10, Peg3, Penk, Pfkm, Pfn2, Pgrmc1, Pi4ka, Pid1, Pja1, Pja2, Pkia, Plcb1, Plekhb2, Plk2,
Plppr4, Pnma1, Pnma2, Polr2k, Ppp1r16b, Ppp1r1a, Ppp1r2, Ppp1r7, Ppp2r2b, Ppp2r5c, Ppp3ca, Ppp3cb, Prdx3, Prepl, Prkacb, Prkar1a, Prkar2b, Prkcb, Prkcg, Prmt8, Prnp, Psd3, Psma1, Ptprn, Ptprn2,
Rab11fip2, Rab2a, Ralyl, Rap1gap, Rap1gap2, Rapgef4, Rasgrp1, Rbbp4, Rbbp7, Rbfox1, Rbfox2, Reep1, Reep5, Rfk, Rgs14, Rgs17, Rgs20, Rgs4, Rgs7, Rimbp2, Rit2, Rnf111, Rnf6, Rpf1, Rtn1,
Rundc3a, Rundc3b, Ryr2, Ryr3, Sacs, Scamp1, Scfd1, Scg2, Scg3, Scg5, Scn2a, Scn3a, Scn3b, Sec23a, Sh3gl2, Shank2, Sipa1l1, Slbp, Slc12a5, Slc1a1, Slc22a17, Slc9a6, Slitrk5, Smarca2, Snap25,
Snap91, Snapc5, Snrpn, Snurf, Snx3, Sorbs2, Specc1l, Ssx2ip, Stk24, Stk26, Stmn2, Stxbp1, Sub1, Sult4a1, Sumo1, Sv2a, Sv2c, Sybu, Syn1, Syn2, Syngr3, Synj1, Syt1, Syt5, Tac1,
Tagln3, Tbc1d9, Tcaf1, Thra, Thy1, Tmem14a, Tmem158, Tmem35a, Tmem45a, Tmem70, Tpbg, Tpd52l1, Trappc3, Trim37, Tspan13, Tspan7, Tspyl1, Tspyl4, Ttc3, Ttc33, Tubb2a, Tubb2b, Tubb4b, Tusc3, Ube2b,
Ube2g1, Ube2k, Ube2n, Ubqln2, Uchl1, Uchl3, Ugp2, Uqcrc2, Uqcrfs1, Uqcrh, Wasf1, Wdr47, Xk, Ypel5, Ywhab, Ywhah, Ywhaz, Zc3h15
